Set: Betamethasone dipropionate_MIA PaCa-2
Species: Homo sapiens
Database: Harmonizome dataset Tahoe Therapeutics Tahoe 100M Perturbation Atlas
Description: Betamethasone dipropionate perturbation in MIA PaCa-2 cell line (Tahoe Therapeutics)
Set type: drug perturbation
Association: gene-drug perturbation associations by differential expression of gene following drug perturbation
Measurement: gene expression by RNA-seq

Increased expression (100):
MT2A, TMSB10, TOP1, EEF2, FTH1, NPM1, MT1E, HSP90AB1, VIM, RPS4X, LDHA, RPS3, RPL23, HSP90B1, FKBP5, ENO1, LOC112694756, POTEF, SERPINA3, YBX1, DLG1, DNAJC5, RPL26, RACK1, MYC,
TOMM20, AHNAK, RPL3, ITGB4, ESYT2, RPL35A, HNRNPA1, SET, RBM25, TANC2, ZFP36L1, PKM, KLF6, HSPD1, ITPR3, PTPRF, GARS1, TNFRSF6B, DDIT4, ENO2, EIF5B, EIF2S2, RPL5, FTL, RPL13A,
MKNK2, TXNIP, SSR1, CALR, EIF4H, EEF1G, HMGB2, LMAN1, RPL12, PPP1R15A, RPL17-C18orf32, RPS7, RPL18, PLEKHA4, TMEM123, ANP32B, SF3B2, SRRM2, KLF9, RPL35, EGR1, RPS19, EPHA4, AKAP9, FNBP4,
ANXA2, DNER, AKAP12, PLIN2, CD46, SSB, CD109, ASNS, EGFR, RPL37A, GOLGA4, MATR3, CSDE1, EIF3D, ZBTB38, ARHGAP12, NAP1L1, UBAP2L, WDR43, SF3B1, BAZ1B, HDGF, HYOU1, RPLP1, CLIC1

Decreased expression (100):
- GAPDH (glyceraldehyde-3-phosphate dehydrogenase)
- TM4SF1 (transmembrane 4 L six family member 1)
- PSD3 (pleckstrin and Sec7 domain containing 3)
- TXNRD1 (thioredoxin reductase 1)
- KMT2E (lysine methyltransferase 2E (inactive))
- DST (dystonin)
- SLC4A7 (solute carrier family 4 member 7)
- SPAG9 (sperm associated antigen 9)
- NFAT5 (nuclear factor of activated T cells 5)
- TP63 (tumor protein p63)
- USP34 (ubiquitin specific peptidase 34)
- ERRFI1 (ERBB receptor feedback inhibitor 1)
- ARHGAP5 (Rho GTPase activating protein 5)
- ITGB1 (integrin subunit beta 1)
- PTPN12 (protein tyrosine phosphatase non-receptor type 12)
- SMURF2 (SMAD specific E3 ubiquitin protein ligase 2)
- WWTR1 (WW domain containing transcription regulator 1)
- GBE1 (1,4-alpha-glucan branching enzyme 1)
- MACF1 (microtubule actin crosslinking factor 1)
- FMNL2 (formin like 2)
- HLA-B (major histocompatibility complex, class I, B)
- IGF2BP3 (insulin like growth factor 2 mRNA binding protein 3)
- SEMA3A (semaphorin 3A)
- MARK3 (microtubule affinity regulating kinase 3)
- BNIP3L (BCL2 interacting protein 3 like)
- JMJD1C (jumonji domain containing 1C)
- CAPRIN2 (caprin family member 2)
- PHLDB2 (pleckstrin homology like domain family B member 2)
- ASAP1 (ArfGAP with SH3 domain, ankyrin repeat and PH domain 1)
- ERO1A (endoplasmic reticulum oxidoreductase 1 alpha)
- CD44 (CD44 molecule (IN blood group))
- UBC (ubiquitin C)
- TPT1 (tumor protein, translationally-controlled 1)
- ADAM17 (ADAM metallopeptidase domain 17)
- ZEB1 (zinc finger E-box binding homeobox 1)
- WARS1 (tryptophanyl-tRNA synthetase 1)
- CDCP1 (CUB domain containing protein 1)
- RAI1 (retinoic acid induced 1)
- HNRNPA2B1 (heterogeneous nuclear ribonucleoprotein A2/B1)
- BCAR3 (BCAR3 adaptor protein, NSP family member)
- RAB27B (RAB27B, member RAS oncogene family)
- GCLM (glutamate-cysteine ligase modifier subunit)
- PDE10A (phosphodiesterase 10A)
- EREG (epiregulin)
- BIRC2 (baculoviral IAP repeat containing 2)
- TMEM41B (transmembrane protein 41B)
- STAT1 (signal transducer and activator of transcription 1)
- CLTC (clathrin heavy chain)
- TRIO (trio Rho guanine nucleotide exchange factor)
- CMIP (c-Maf inducing protein)
- TBL1XR1 (TBL1X/Y related 1)
- RABGEF1 (RAB guanine nucleotide exchange factor 1)
- GPRC5A (G protein-coupled receptor class C group 5 member A)
- ZFAND3 (zinc finger AN1-type containing 3)
- TMSB4X (thymosin beta 4 X-linked)
- LOXL2 (lysyl oxidase like 2)
- SDC4 (syndecan 4)
- FBXO11 (F-box protein 11)
- UPP1 (uridine phosphorylase 1)
- RPL38 (ribosomal protein L38)
- FERMT1 (FERM domain containing kindlin 1)
- KPNA4 (karyopherin subunit alpha 4)
- GPAT3 (glycerol-3-phosphate acyltransferase 3)
- CXCL8 (C-X-C motif chemokine ligand 8)
- RPS2 (ribosomal protein S2)
- MAP1LC3B (microtubule associated protein 1 light chain 3 beta)
- VMP1 (vacuole membrane protein 1)
- PTP4A2 (protein tyrosine phosphatase 4A2)
- ZNF217 (zinc finger protein 217)
- TRIP12 (thyroid hormone receptor interactor 12)
- BMERB1 (bMERB domain containing 1)
- ACTR2 (actin related protein 2)
- RRM2 (ribonucleotide reductase regulatory subunit M2)
- XPO1 (exportin 1)
- SLC20A1 (solute carrier family 20 member 1)
- USP12 (ubiquitin specific peptidase 12)
- SRPK2 (SRSF protein kinase 2)
- ADARB1 (adenosine deaminase RNA specific B1)
- PYGL (glycogen phosphorylase L)
- RCOR1 (REST corepressor 1)
- CEP170 (centrosomal protein 170)
- EMP1 (epithelial membrane protein 1)
- SDK1 (sidekick cell adhesion molecule 1)
- SQSTM1 (sequestosome 1)
- YWHAQ (tyrosine 3-monooxygenase/tryptophan 5-monooxygenase activation protein theta)
- YWHAZ (tyrosine 3-monooxygenase/tryptophan 5-monooxygenase activation protein zeta)
- IFIT3 (interferon induced protein with tetratricopeptide repeats 3)
- GSK3B (glycogen synthase kinase 3 beta)
- PTK2 (protein tyrosine kinase 2)
- MINDY2 (MINDY lysine 48 deubiquitinase 2)
- CSNK1A1 (casein kinase 1 alpha 1)
- PARP14 (poly(ADP-ribose) polymerase family member 14)
- RTN4 (reticulon 4)
- PRKRIP1 (PRKR interacting protein 1)
- PRDX1 (peroxiredoxin 1)
- PLAUR (plasminogen activator, urokinase receptor)
- HSPA5 (heat shock protein family A (Hsp70) member 5)
- RFFL (ring finger and FYVE like domain containing E3 ubiquitin protein ligase)
- TFPI (tissue factor pathway inhibitor)
- SNX14 (sorting nexin 14)
